wt1 17420277 e11dot5 urogenital ridge lof mouse gpl1524 gds2747 (part 2 of 2)
Mus musculus, Enrichr library TF-LOF Expression from GEO

Study: GDS2747
Set type: genes differentially expressed after knockdown, knockout, mutation or overexpression of the named gene
Resource: http://www.ncbi.nlm.nih.gov/geo/

Up-regulated or higher, continued:
Irf4 Irx5 Is(7;1)40H Iscu Isl1 Isoc1 Isoc2b Ist1 Isyna1 Itfg2 Itga10 Itga6 Itgb1bp2 Itgb3bp Itgb5 Itih1 Itm2a Itm2b Itm2c Bri3 Itpk1 Itpka Ivd Izumo4 Jag1 Jak3
Jam3 Jazf1 Jcad Jdp2 Jpt1 Jun Junb Kat14 Kat2a Kat6b Kat8 Katnb1 Katnbl1 Kbtbd2 Kbtbd4 Kbtbd7 Kcmf1 Kcnc1 Kcne3 Kcnh1 Elk3 Kcnip3 Kcnj14 Kcnj6 Kcnn1
Kcns3 Kctd14 Kctd2 Kctd5 Kdelr2 Kdm5a Kdm5d Kdm6a Kdm8 Kdr Khdc4 Khdrbs3 Kif11 Kif16b Kif1a Kif1c Mpp1 Kif22 Kif3a Kif3b Kif9 Kifc3 Kifc5b Kit Kitl
Klc1 Klf5 Klhdc10 Klhdc2 Klhdc4 Klhl13 Klhl22 Klhl30 Klhl35 Klk2-ps Klra3 Kmt5c Knstrn Kpna2 Kpnb1 Krabd3 Kras Krit1 Krr1 Krt19 Krt4 Krt71 Krt8 Krt80 Krtap19-5
Krtcap3 Ktn1 Kxd1 Ky L2hgdh Lactb Lama1 Lamb1 Lamc1 Lamc2 Lamp1 Lamp2 Lamp5 Lancl3 Lap3 Laptm4a Laptm4b Laptm5 Large1 Lbh Lbr Lbx2 Lce1a1 Lce1a2 Lce1b
Lce1c Lce1h Lck Lcor Ldaf1 Ldah Ldb1 Ldb2 Ldha Ldhb Lemd2 Lenep Letmd1 Lgals1 Lgals7 Lgals9 Lgalsl Lgi2 Lgmn Lhpp Lhx9 Lim2 Lima1 Limd1 Lime1
Lims2 Lin28a Lin37 Lin7c Tgs1 Lin9 Lipa Lipt2 Tbx1 Lix1 Llgl1 Lman1 Lmnb2 Lmo2 Lmx1a LOC100503002 Lonp1 Lonp2 Loxl1 Lpar1 Lpar2 Lpar6 Lpl Lrfn4 Lrif1 Lrig1
Lrp6 Lrrc14 Lrrc27 Lrrc4 Lrrc42 Lrrc49 Lrrc51 Lrrfip1 Lrrn1 Lsm2 Lsm3 Lsm4 Lsp1 Lsr Ltbp1 Ltbp4 LTO1 Luc7l3 Lxn Ly6a Ly6e Ly6g5b Ly86 Ly96 Lyar
Lyl1 Lypla2 Lysmd3 Lztfl1 Lztr1 Fez1 M6pr Mab21l2 Maco1 Macrod1 Mad2l1 Mad2l1bp Maea Maf1 Magea4 Mageb1 Mageb5 Maged1 Mageh1 Bap1 Maip1 Mal Malat1 Man2a1 Maoa
Map1lc3a Map2k3 Map2k5 Gck Map4k4 Map7d1 Mapk1 Mapk10 Mapk13 Mapk3 Mapk6 Mapre1 Mapre2 MARC2 Marchf9 Marcks Marcksl1 Marco Mark2 Mark3 Mas1 Masp1 Mastl Pcm1 Mcat
Mchr1 Mcm3 Mcm3ap Mcm6 Mcmbp Mcph1 Mcu Mdfi Mdh2 Med15 Med22 Med29 Med31 Med4 Med6 Meg3 Megf10 Meis2 Meox2 Mepce Mest Metap2 Mettl1 Mettl13 Mettl23
Mettl27 Mettl28 Mettl3 Mettl8 Mfap1a Mfap2 Mfge8 Mfn1 Mgarp Mgmt Mgp Mgst1 Mical1 Mid2 Mideas Midn Mier2 Mif4gd Mims1 Mims2 Mindy1 Mindy2 Mink1 Mipep Misp3
Mki67 Mkks Mkln1 Mkrn2 Mlf2 Mllt11 Atr Mmd Mmgt2 Mmp15 Mmp23 Mnat1 Mnmip1 Mns1 Mnt Mob1a Mob4 Mobp Mospd3 Moxd1 Mpc2 Mpdu1 Pfn2 Mphosph6 Mphosph8
Mphosph9 Mpped1 Mpped2 Mpst Mpv17 Mpzl1 Mrfap1 Mrgbp Mrm2 Mrnip Mrpl1 Mrpl15 Mrpl16 Mrpl2 Mrpl20 Mrpl24 Mrpl33 Mrpl35 Mrpl38 Mrpl39 Mrpl43 Mrpl45 Mrpl50 Mrpl54 Mrpl57
Mrps11 Mrps12 Mrps16 Mrps18b Mrps24 Mrps25 Mms19 Ms2 Ms4a6c Msantd3 Msh2 Msi2 Msrb1 Mstn Msto1 Msx1 Mta1 Mta2 Mta3 Mtap Mtch1 Psap Mterf3 Mtf2 Mtfp1 Mtg1
Mthfd2 Mthfs Mtmr3 Mtmr9 Muc16 Mvk Mxd4 Mxra8 Mybbp1a Mybph Mycbpap Myd88 Mydgf Myf5 Myg1 Myh3 Myl12a Myl4 Myl6 Myl7 Mylpf Mynn Myo10 Myo15a Myo18b
Myo1b Myo1f Myod1 Myoz2 Myt1 N28178 Naaa Naalad2 Nab2 Nadk Naf1 Nagk Nap1l4 Napa Nars1 Nars2 Nat10 Nat8l Natd1 Nav1 Naxe Nba2 Nbn Nbr1 Ncald
Ncam2 Ncan Ncaph2 Ncbp1 Ncbp3 Ncf2 Nck2 Nckap1 Nckipsd Ncoa3 Ncor1 Ncor2 Ndc80 Ndfip1 Ndrg4 Ndst3 Ndufa1 Ndufa13 Ndufa2 Ndufa3 Ndufa7 Ndufaf6 Ndufaf7 Ndufb4 Ndufb8
Ndufb9 Ndufv3 Necab2 Necap1 Necap2 Nedd8 Nek3 Nek6 Nelfa Nelfb Nelfcd Nepn Net1 Neurl3 Neurl4 Nfat5 Nfatc4 Nfib Nfic Nfu1 Nfxl1 Nfyb Nfyc Ngef Ngf
Ngrn Nherf1 Nherf2 Nhlh2 Nhp2 Nicn1 Nid2 Nif3l1 Ninj1 Nipal1 Nipsnap1 Nipsnap3b Nit1 Nit2 Nkain1 Nkiras2 Nkx2-5 Nle1 Nln Nmd3 Nme1 Nmrk1 Nmt1 Nnat Noazfp
Noct Nod2 Nomo1 Nop16 Nop53 Nop56 Nop58 Nos2 Noxo1 Npepl1 Npm3 Cnp Nprl2 Npvf Npy Nqo2 Nr0b1 Nr1h2 Nr1h4 Nr2f1 Nr2f2 Nr4a1 Nr5a1 Nr6a1 Nrbp1
Nrdc Nrep Nrip1 Nrm Nrp1 Nrp2 Nrros Nrxn2 Nsmf Nsun2 Nt5c2 Nt5c3 Nt5c3b Nt5dc2 Nubpl Nudt1 Nudt14 Nudt16l1 Nudt21 Nudt3 Nudt4 Nufip1 NULL Numb Nup107
Nup133 Nup188 Nup210 Nup214 Nup62 Nup88 Nupr2 Nusap1 Nwd2 Nxf1 Nxn Nxph3 Nyx Oas1c Oaz1 Oaz2 Obox3 Obp2a Ociad1 Ocrl Odad3 Odc1 Odf2 Ogfr Ogg1
Oip5os1 Opa1 Or10g6 Or13c7d Or14j9 Or1p1 Or2ag19 Or2ag2b Or2at1 Or2d4 Or3a4 Or4a2 Or4c115 Or4k50 Or4p22 Or51f1d Or52ac1 Or52b3 Or52w1 Or5b24 Or5k1 Or5k3 Or5m3 Or5t15 Or6c213
Or6n2 Or7g33 Or8b1c Or8c8 Or8k53 Or8s2 Orc2 Orc3 Orc5 Ormdl1 Ormdl2 Ormdl3 Osbpl3 Osbpl6 Osbpl7 Osgin2 Osr1 Osr2 Ostm1 Otop3 Otub1 Otud3 Otud6b Oxct1 P2rx4
P3h3 P4ha1 Pa2g4 Pabir1 Pabpc1 Pabpn1 Pabpn1l Pacc1 Pacrgl Pacs1 Pafah1b2 Pagr1a Paics Paip2 Paip2b Pak1ip1 Pakap Palld Pals2 Pam16 Papola Papolg Pappa Paqr4 Parg
Park7 Parm1 Parp16 Parp2 Parp6 Parp8 Pask Patl1 Pax9 Pbk Pbx1 Pbx2 Pcbp2 Pcbp4 Pcca Pcdh9 Pcdhb1 Pcdhgb4 Pced1a Pcgf5 Pcmt1 Pcna Pcnt Pcnx1 Pcp2
Pcp4 PCRTL1 PCRTL2 Pcyox1 Pdcd10 Pdcd5 Pdcd7 Pdcl3 Pde4b Pde6g Pdgfra Pdhb Pdia4 Pdia6 Pdk3 Pdpk1 Pdpn Pdrg1 Pdxdc1 Pdzd11 Pear1 Pebp1 Pecam1 Peli1 Peli2
Penk Pes1 Pex11a Pex11b Pex39 Pfdn6 Pfkp Pfn1 Pgam1 Pgam2 Pgap6 Pgm2 Pgp Pgs1 Phactr2 Phactr3 Phaf1 Phb1 Phf1 Phf21a Phf23 Phf5a Phip Phkg2 Phlda3
Phldb1 Phyh Phyhipl Pi4k2a Pi4k2b Pianp Pias2 Pias3 Pias4 Picalm Pierce1 Pigq Pigt Pik3ap1 Pik3ip1 Pik3r2 Pikfyve Pim3 Pimreg Pinx1 Pip5k1a Pip5kl1 Pir Pira1 Pitpna
Pitpnb Pja1 Pja2 Pkia Pkig Pkm Pkn3 Pknox1 Pkp4 Pla2g12a Pla2g1b Pla2g4a Pla2g4b Pla2g6 Pla2r1 Plaa Plaat3 Plac1 Plac8 Plag1 Plat Plbd1 Plcg2 Plcl2 Pld6
Plekha2 Plekha4 Plekha5 Plekhg2 Plekho2 Plet1 Plet1os Plin2 Plin3 Plin5 Plk1 Plk4 Plod2 Plp2 Plpbp Plpp6 Plpp7 Pls3 Plxdc1 Plxdc2 Ccn3 Plxnd1 Pmaip1 Pmepa1 Pmf1
Pmm2 Pmvk Pnck Pnkd Pnliprp1 Pnma3 Pno1 Pnoc Pnrc2 Pofut2 Poglut1 Pold3 Poldip2 Poldip3 Pole2 Poli Polr1b Rpa2 Polr1c Polr1g Polr2b Rbp4 Polr2d Polr2m Polr3d Polr3k Pon3
Pop5 Postn Pot1a Pou2f1 Pou2f2 Ppat Ppcs Ppfibp1 Ppfibp2 Ppic Ppid Ppie Ppil2 Ppil4 Ppm1a Ppm1b Ppm1g Ppm1h Ppme1 Ppp1r10 Ppp1r12a Ppp1r14b Ppp1r15b Ppp1r1b Ppp1r3f
Ppp1r3g Ppp1r7 Ppp1r8 Ppp1r9a Ppp2r3c Ppp2r5d Ppp3cb Ppp4r3b Ppp5c Ppp6c Ppp6r3 Pprc1 Pqbp1 Praf2 Prc1 Prdx1 Prdx3 Prdx6 Preb Prelid1 Prep Prim1 Prim2 Prkag2 Prkar1a
Prkcd Prkci Prkcz Prkd1 Prmt1 Prmt2 Prmt3 Prmt5 Prmt7 Prnp Procr Prpf19 Prpf3 Prpf40b Prpf6 Prph Prr14 Prr32 Prrc1 Prrc2c Prrx2 Prss12 Prss30 Prss45 Cap1
Prtn3 Prxl2a Prxl2b Prxl2c Psat1 Psd3 Psen2 Psg-ps1 Psma1 Psma4 Psmb10 Psmb2 Psmb5 Psmb6 Psmb7 Psmd1 Psmd14 Psmd2 Psmd3 Psmd4 Psmd7 Psmd8 Psmd9 Psme1 Psmg2
Psmg3 Pspc1 Psph Ptcd1 Pten Pter Ptgr1 Ptgs1 Pth1r Ptk2b Ptk7 Ptpa Ptpn12 Ptpn9 Ptprf Ptprk Ptprn Ptprs Ptprv Pttg1ip Pum1 Pum3 Purb Pus10 Pwp1
Pwwp3a Pxk Pmp22 Pxn Pycard Pycr1 Pycr2 Pygl Pygm Pygo2 Pyy Qki Qprt Qrsl1 Qser1 RAB1 Rab10 Rab11fip3 Rab11fip5 Rab12 Rab13 Rab15 Rab18 Rab1b Rab20
Rab23 Rab24 Rab28 Rab2a Rab30 Rab31 Rab33a Rab38 Rab3b Rab3gap1 Rab4a Rab4b Rab6a Rab7 Rab8a Rab9 Rabepk Rabgap1 Rabgef1 Rabggtb Rabif Rac2 Rad23a Rad51b Rad9a
Rae1 Rai14 Ralbp1 Ralgps2 Raly Ramp2 Ranbp2 Rangap1 Rangrf Rap1gds1 Rapgef4 Rapgef6 Rasa1 Rasa3 Rasgef1b Rassf1 Rassf7 Rb1 Rb1cc1 Rbbp4 Rbbp6 Rbbp9 Rbfa Rbfox1 Rbks
Rbm10 Rbm12b1 Rbm15 Rbm25 Rbm28 Rbm39 Rbm4 Rbm6 Rbm8a Rbmx Rbpj Rbpms2 Rcbtb2 Rce1 Rchy1 Rcn3 Rcor3 Rdh10 Rdh9 Rdm1 Rdx Recql Reln Reps1 Reps2
Retnla Retreg3 Rexo2 Rfc2 Rfc3 Rfk Rftn2 Rgl1 Rgs14 Rgs19 Rgs3 Rgs6 Rhbdl1 Rhoa Rhoc Rhog Rida Rigi Rilpl1 Rims2 Rassf4 Ring1 Rinl Riok3 Riox1
Riox2 Cck Rmp24 Rnase4 Rnasel Rnd2 Rnf10 Rnf114 Rnf125 Rnf126 Rnf128 Rnf141 Rnf167 Rnf170 Rnf185 Rnf213 Rnf220 Rnf25 Rnf26 Rnf32 Rnf34 Snurf Rnf41 Rnf8 Rnh1
Rnmt Rnpc3 Rnps1 Ro60 Rock2 Rpap1 Rpap2 Rpgrip1 Rpl10a Rpl12 Rpl13 Rpl18 Rpl24 Rpl30 Rpl35a Rpl36 Rpl39 Rpl6 Rpn1 Rpn2 Rpp25 Rps11 Rps2 Rps27l Rps6ka2
Rps6ka6 Rraga Rrp1 Rrp8 Rrp9 Rsph6a Rspo1 Rtf1 Rtl8a Rtl8c Rtn4 Rtn4rl1 Rtp4 Rubcn Rufy1 Rundc3a Runx1t1 Ruvbl1 Ruvbl2 Rwdd1 Rwdd2b Rwdd3 Ryk S100a1 S100a11
S100g S1pr3 Samd14 Samm50 Sap30 Sapcd2 Saraf Sardh Sars1 Sart3 Sass6 Sat1 Satb1 Saxo1 Sbds Scamp2 Scand1 Scara3 Scarb1 Scarb2 Sccpdh Scfd1 Schip1 Scmh1 Scn4a
Scn9a Scnn1a Scoc Scrn1 Scrn2 Scube2 Sdcbp Sdha Sdhc Sdk2 Sdr39u1 Sec11c Sec16a Sec22a Sec31a Sec61a1 Sec61b Seh1l Sel1l3 Selenom Selenop Selenow Sema3c Sema4g Sema6d
Senp1 Senp2 Septin6 Serac1 Serf1 Serf2 Serhl Serinc2 Serinc3 Serpinb13 Serpinb6a Serpinb6b Serpinb6c Serpine2 Serpinf1 Serping1 Serpini1 Sertad1 Sertad2 Sertad3 Sesn1 Sesn3 Setd3 Setd6 Setdb2
Sf3b3 Sfn Sp5 Sgcb Sgcg Sgms2 Sgsm1 Sgta Sh3bp1 Sh3kbp1 Sh3yl1 Sharpin Shb Shisa2 Shisal1 Shkbp1 Shmt2 Siae Sik3 Sil1 Sirpa Sirt3 Sirt7 Siva1 Six1
Ska2 Skap2 Ski Skor1 Slain2 Slbp Slc10a7 Slc11a2 Slc13a5 Slc15a4 Slc16a3 Slc16a6 Slc17a6 Slc18a1 Rfc1 Slc19a1 Slc19a2 Slc1a6 Slc22a17 Slc22a23 Slc22a5 Slc24a3 Slc25a1 Slc25a10 Slc25a11 Slc25a20
Slc25a24 Slc25a25 Slc25a26 Slc25a33 Slc25a38 Slc25a39 Slc29a3 Slc29a4 Slc2a10 Slc2a8 Slc30a10 Slc30a4 Slc30a6 Slc31a1 Slc31a2 Slc35a1 Slc35a4 Slc35d1 Slc35e3 Slc35e4 Slc35f2 Slc35h1 Slc37a2 Nat2 Slc38a2
Slc38a5 Slc38a7 Slc39a13 Slc39a4 Slc39a6 Slc39a7 Slc3a2 Slc43a2 Slc44a2 Slc45a3 Slc46a3 Slc48a1 Slc49a4 Slc4a1ap Slc5a4a Slc6a4 Slc6a6 Slc72a1 Slc75a1 Slc7a7 Slc7a9 Slc9d1 Slco4a1 Slk Sln
Sltm Slx9 Smad1 Smad2 Smad6 Smap1 Smap2 Smarca1 Smarcd3 Smarce1 Smc5 Smc6 Smg8 Smim10l1 Smim11 Smim3 Smim7 Smn1 Smoc1 Smpd1 Smpd2 Smpd4 Smpdl3a Smpdl3b Smpx
Sms Smurf2 Snap23 Snap25 Snap47 Snapc2 Snapin Snip1 Snn Snorc Snrnp27 Snrnp40 Snrnp70 Snrpa Snrpd1 Snrpd2 Snrpf Snta1 Sntb2 Snx1 Snx10 Snx12 Snx2 Snx21 Snx5
Sorbs1 Sorbs3 Sos1 Sox10 Sox11 Sox14 Spa17 Spaca9 Spag7 Spast Spata1 Spata6 Specc1l Spg21 Spink1 Spint1 Spire2 Spns1 Spon2 Spopl Spr Spring1 Sprr2d Spryd4 Spryd7
Spsb1 Spsb4 Sptbn1 Sptbn2 Sptssa Spz1 Srd5a3 Srf Srp54a Srpk1 Srpra Srprb Srr Srsf11 Srsf5 Srsf7 Ss18 Ssbp4 Sspn Ssr2 Sst Sstr4 Ssx2ip St3gal3 St3gal6
St7l St8sia5 Stab2 Stac Stac2 Stag1 Stambpl1 Stard10 Stard4 Stard5 Stard7 Stard8 Stat3 Stat6 Stau2 Stfa3 Sting1 Stk32a Stk38l Stmn2 Stmn3 Stom Stoml2 Strada Strn3
Stt3b Stub1 Stx12 Stx18 Stx1b Stx5a Stx7 Stxbp2 Styx Sucla2 Suclg1 Sulf1 Sumo3 Suox Supt16 Supt5 Surf2 Surf4 Surf6 Suz12 Svop Swt1 Syk Sympk Syncrip
Synpo2 Synpo2l Syvn1 Tac2 Tacstd2 Taf10 Taf13 Taf4b Taf6 Taf7 Taf9 Tagap Tagap1 Tagln3 Tal1 Tamm41 Tango6 Tardbp Tas1r2 Tatdn3 Tax1bp3 TAZ Tbc1d13 Tbc1d17 Tbc1d21
Tbc1d23 Tbc1d7 Tbc1d8 Tbce Tbcel Tbpl1 Tbr1 Tbx2 Tcaf2 Tcea1 Tcea3 Tceal1 Tcf12 Tcf15 Tcf19 Tcf21 Tcf23 Tcf7l2 Tcirg1 Tctn2 Tdg Tdrd12 Tdrd3 Tead1 Tead4
Tecpr1 Tek Tekt1 Tenm2 Tenm3 Tenm4 Tex10 Tex15 Tfam Tfeb Tff3 Tfpi Tfpt Tgfb1 Tgfb1i1 Tgfbi Tgfbrap1 Tgif1 Tgm1 Th Thap12 Thbs2 Thbs3 Them7 Thoc5
Thop1 Thpo Thsd4 Tial1 Timcc Timd7-ps Timm10b Timm17a Timm8b Timp1 Timp3 Tinagl1 Tjp2 Tlcd1 Tlcd3b Tle4 Tle5 Tlnrd1 Tlx1 Tm2d1 Tm4sf1 Tm4sf5 Tm7sf2 Tm9sf2 Tmbim6
Tmco1 Tmed1 Tmed4 Tmed9 Tmeff1 Tmem101 Tmem106b Tmem107 Tmem109 Tmem121 Tmem129 Tmem135 Tmem147 Tmem14c Tmem163 Tmem17 Tmem177 Tmem178 Tmem179b Tmem18 Tmem181c-ps Tmem183a Tmem185b Tmem209 Tmem218
Tmem222 Tmem230 Tmem258 Tmem35a Tmem37 Tmem44 Tmem47 Tmem52 Tmem53 Tmem86a Tmem88 Tmem9 Tmem98 Tmem9b Tmpo Tmsb10 Tmx1 Tmx2 Tnfaip1 Tnfaip8l2 Tnfrsf1a Tnfrsf25 Tnik Tnip1 Tnnc2
Tnni3 Tnnt2 Tnpo1 Tnrc6b Tnrc6c Tns2 Tob2 Tom1 Tomm34 Tomm6 Tomm70a Tonsl Top3b Tor2a Tox4 Tpbg Tpgs2 Tpm1 Tpm3 Tpp2 Tppp3 Tpsab1 Tpx2 Tra2a Traf3
Traf4 Trafd1 Trak1 Tram1 Tram1l1 Trap1 Trappc13 Trappc3 Trappc5 Treml1 Trim11 Trim16 Trim44 Trim60 Trim62 Trio Trip13 Trip4 Trip6 Trir Trnt1 Trp53 Trp53inp2 Trpc6 Trpc7
Trps1 Trpv3 Tsc22d1 Tsc22d3 Tsen15 Tspan18 Tspan2 Tspan3 Tspan31 Tspan4 Tspan5 Tspan8 Tspyl1 Tspyl4 Tst Tstd3 Ttc17 Ttc3 Ttc33 Ttc39b Ttc8 Ttl Ttll11 Ttpal Ttr
Ttyh2 Tuba4a Tuba8 Tubb3 Tubb6 Tubd1 Tube1 Tubg1 Tubgcp2 Tulp2 Tulp3 Tulp4 Tut1 Tvp23b Twist2 Txn2 Txndc11 Txndc12 Txndc16 Txndc5 Txnip Txnl1 Txnrd2 Txnrd3 Tyk2
Tyms Tysnd1 U2af1 U59418 Uap1 Uba2 Uba1 Uba6 Ubap2l Ube2a Ube2d-ps Ube2d2a Ube2e1 Ube2i Ube2j2 Ube2m Ube2ql1 Ube2v1 Ube2z Ube3a Ube3b Ubiad1 Ubl3 Ubl4a Ubl7 Ubqln1
Ubqln4 Ubr3 Ubr5 Ubtd1 Ubxn1 Ubxn6 Ubxn8 Uck2 Ucp2 Ufl1 Ufsp2 Ugdh Uggt1 Ugp2 Uhrf1 Uhrf2 Uimc1 Umad1 Unc13d Unc5cl Unc93b1 Upk1a Uqcc2 Uqcrb Uqcrc1
Uqcrc2 Uri1 Urm1 Urod Uros Use1 Usf3 Ush1c Usp1 Usp29 Usp3 Usp48 Usp54 Usp9x Utf1 Utp23 Utp25 Utp4 Utp6 Uxs1 Uxt Vamp3 Vamp4 Vamp8 Vasn
Vasp Vbp1 Vcam1 Vcan Vcp Vdac1 Vegfb Vegfc Vgf Vhl Vma22 Vmn1r233 Vmn1r58 Vmn1r69 Vmn1r84 Vnn1 Vopp1 Vps13d Vps18 Vps36 Vps37a Vps4a Vps51 Vrk1 Vrk3
Vstm2a Vstm2b Vta1 Vti1a Vtn W54529 Wac Wapl Wars1 Wasf1 Washc2 Washc5 Wbp1 Wbp11 Wdfy3 Wdr24 Wdr33 Wdr45 Wdr5 Wdr53 Wdr6 Wdr70 Wdr77 Wfs1 Wipi2
Wnk3 Wnt2b Wnt4 Wrap53 Wsb2 Wt1 Wtap Wwp1 Wwp2 Xaf1 Xbp1 Xcr1 Xkr6 Xlr4b Xlr4c Xpo1 Xpo7 Xrcc1 Rad51 Xtbd1 Yap1 Yars1 Ybey Ybx1 Ybx3
Ydjc Yes1 Yipf4 Ylpm1 Ywhae Ywhag Ywhaq Ywhaz Zbed4 Zc3h10 Zc3h11a Zc3h15 Zc3h7a Zc3hav1l Zc3hc1 Zcchc12 Zcchc18 Zcchc7 Zcchc9 Zcrb1 Zdhhc12 Zdhhc15 Zdhhc20 Zdhhc25 Zdhhc7
Zeb1 Zfand1 Zfand3 Zfand6 Zfc3h1 Zfhx3 Zfp109 Zfp111 Zfp113 Zfp148 Zfp189 Zfp202 Zfp207 Zfp219 Zfp251 Zfp263 Zfp266 Zfp276 Zfp280d Zfp286 Zfp292 Zfp322a Zfp385a Zfp386 Zfp414
Zfp428 Zfp444 Zfp454 Zfp52 Zfp521 Zfp536 Zfp54 Zfp579 Zfp58 Zfp583 Zfp607b Zfp623 Zfp668 Zfp687 Zfp706 Zfp707 Zfp772 Zfp790 Zfp821 Zfp825 Zfp850 Zfp91 Zfp932 Zfp94 Zfp958
Zfp959 Zfp979 Zfp991 Zfpm2 Zfr Zfyve19 Zfyve21 Zgpat Zic1 Zmat3 Zmat5 Zmiz2 Zmym3 Zmym5 Zmynd11 Zmynd8 Zng1 Znhit1 Znrf1 Zp1 Zp2 Zrsr2-ps1 Zscan12 Zswim1 Zswim6
Zw10 Zwint Zyx
